Assessing Supt4H1 Repeat-Containing Construct GSE121757 1
Homo sapiens, Enrichr library RNAseq Automatic GEO Signatures Human

Study: GSE121757
Set type: genes differentially expressed between conditions of a GEO RNA-seq study

Up-regulated or higher (250):
CEBPG, DNAJC12, KIF5B, BMI1, SLC25A26, BTBD6, CD55, CGRRF1, SUPT4H1, ATAD2, USP44, PCBP2, RAP1A, IARS1, ACTR3B, EIF2S2, ACBD6, C15orf61, STC2, NDUFS4, ASNS, SCML2, HLA-DQB1, ID4, INVS,
SNRNP27, ZNF780A, KPNA5, PIGF, ENPP5, ST20, POLG, CDT1, ME1, NT5C3A, SAT1, LSM8, GPN3, SAP30L, SUZ12P1, RP11-331G2.6, GK, SCARB2, WASH6P, ACP1, LRRC37B, STMN1, HES1, RADX, VMA21,
CCNH, WDR5, CDS1, RAPGEF3, ADAMTS1, ADK, IFRD1, PCLAF, STN1, H2AC25, RSL24D1, MCM6, GSTO2, CARS1, TMEM120A, RTN3, C17orf75, PNMA8A, DENND1B, DDIT3, TMEM18, SEC61A2, RPL4, EPCAM, XXBAC-BCX105G6.12,
SH3GLB1, EXO1, IMMP2L, RPL21, ZFAND2B, PDK3, PDHX, NSL1, PPIF, KGD4, NTAQ1, PRSS3, NEBL, TCP11L1, SNRPD1, LGALS1, TTC39A, SLC7A1, NGRN, SDC2, SNHG32, C8orf82, TAF5L, SPATA1, AGPAT4,
CDKN2D, SVIP, KCMF1, DNAJC1, RPL41, GKAP1, NDC80, SFT2D1, ANKLE2, FRK, DCXR, RPL23A, SDHAF4, PKIB, OXR1, AP3M2, ACVR2B, ACAD10, DTYMK, SKA2, PBK, SEC14L4, BSPRY, DNASE1, FGF13,
ADSL, MIEF2, GINM1, TRIB3, CBX3, TAF1D, RDM1, MTHFD2, GPBP1, CPSF6, RAN, YEATS4, MESP1, ZNF721, BAIAP2L1, TMEM25, UBL4A, RGS10, YY1AP1, UTP11, ANKS3, DOCK8-AS1, BRD2, RCC1, RPL36A,
YARS1, VPS29, GARS1, CHD2, VAMP4, NAA25, MLX, IHO1, MCUR1, SORT1, SNRPA1, CHMP4C, C1orf52, MND1, JOSD1, SNHG33, RAB4A, MSH3, HES2, RAB39B, DUT, RPS3A, MZT1, NRDE2, TOMM20,
CA8, ANXA3, KBTBD3, NEFL, RPL13, MTHFD1L, ZNF3, PTCD1, TRIM59, CARS2, TARS1, SIKE1, BIRC5, MCM3, AMN1, TESMIN, TDRP, SRSF10, SLC7A11, BMAL2, NOA1, BCAT1, LRRC75A, COPS7B, RP9P,
VEGFA, H4C15, GRPEL2, KCNMB4, C12orf57, C19orf25, NOTCH2NLA, CCNB1, MINDY3, SHPK, GNB5, NSD2, CAMLG, BID, AARS1, CSKMT, RIT1, TEN1-CDK3, CHAF1B, ASH2L, DOT1L, WDR76, TIMCC, ZNF226, RPSA,
CALCOCO2, RPL17, KIF2C, SCNN1A, FAAP24, U2AF1, NDC1, SPINT2, CDK1, TSPAN2, SAR1A, ATF4, PGM2L1, AMOT, PRSS16, YDJC, UBA2, PAIP1, LIN28A, MARVELD3, RAD21, HOXA9, GNGT1, RABEPK, LZIC

Down-regulated or lower (250):
ABCC9, ABHD2, ACADVL, ACLY, ACTA2, ACTG1, ACTN1, ADAM12, ADI1, AKT2, ANK2, ANKRD13A, ANTXR2, AP1S2, AP2M1, APLP2, APP, APTX, ARFIP1, ARHGAP18, ARHGEF40, ARMCX3, ATP6V1E1, B4GALT5, B4GAT1,
BACE1, BRPF3, BTG2, CAPN2, CBX6, CCND1, CD276, CD63, CDIPT, CDK2, CDK4, CDK6, CDKN1A, CHD3, CHMP3, CMTM6, CMTM7, CREB3L2, CSNK2A2, CSTF2T, CTD-2192J16.22, CYB5B, CYRIA, DENND5B, DGKE,
DNAAF10, DNAJA1, DPY19L1, DPYSL2, DPYSL3, DRAM1, DROSHA, DUXAP9, DYNLL2, DYRK2, EAF1, EGR1, EIF4EBP2, EML5, ETV1, EXOSC7, FAM120A, FAM8A1, FBXL20, FDXR, FYCO1, G3BP1, GABARAP, GADD45B, GBA1,
GCN1, GDAP2, GDF11, GDF15, GEMIN5, GLRX5, HARS1, HIPK3, HOMEZ, HPS1, HSPA5, IDE, IER2, IKBIP, INPPL1, ISG20L2, ITGB1, ITPRIPL2, JAM3, JARID2, JPT2, JUNB, KCTD12, KIF1B, KLF9,
LAMP1, LEPROT, LIMD2, LMBR1L, LRRC59, LRRC8B, LTO1, M6PR, MANF, MAP3K3, MAP4K4, MARCKSL1, MCL1, MDK, MIEF1, MLEC, MLF2, MOB4, MOSMO, MOV10, MRPL36, MT-ATP6, MT-CYB, MT-ND1, MT-ND2,
MT-ND4, MT-ND5, MT-ND6, MTATP6P1, MTMR6, MTND4P12, MTPN, MYCBP, MYO6, NAA35, NDUFAF8, NEK9, NEU1, NEXN, NFATC2IP, NFATC3, NFATC4, NFIA, NFIB, NIPAL3, NOTCH3, NOX1, NPTX1, OAF, ONECUT2,
OSTM1, OTUD6B, PAFAH1B2, PBX1, PCDH19, PDLIM5, PEDS1, PIGM, PIGS, PIK3C2A, PLAAT3, PLTP, PNRC1, POLR1F, PPM1B, PPM1G, PPP1R10, PPP2R1A, PPP6R3, PPT1, PREPL, PSMD11, PTBP3, PTP4A1, PTPRF,
PXK, QKI, RAC1, RAP1B, RAP2B, RASSF5, RBBP5, RHOQ, RNF149, RNF214, RPIA, RPS27L, RRM2B, RRP36, RSPH3, RUBCN, SAMHD1, SEPTIN6, SERPINH1, SETD7, SFXN1, SFXN2, SGSM3, SLAIN2, SLC16A1,
SLC31A1, SLC35B1, SLC38A7, SLC39A5, SLC49A3, SNRPB2, SOAT1, SREK1, SRF, SRSF6, SRSF8, STAT3, STK36, STRADB, STRN, SURF4, SYAP1, TAX1BP3, TBL1XR1, TMCO1, TMEM179B, TMEM41A, TMT1A, TNRC6B, TP53,
TPP1, TRIB1, TSN, TTC19, TTLL4, TTPAL, VANGL1, VCAN, WASF2, WDR77, XXYLT1, YKT6, YWHAZ, YY2, ZFP36L1, ZHX1, ZKSCAN1, ZMAT3, ZNF106, ZNF281, ZNF286A, ZNF428, ZNF503, ZNF544, ZNF605
